SM-406
Homo sapiens, Enrichr library LINCS L1000 Chem Pert Consensus Sigs

Set type: genes differentially expressed after treatment with a drug or compound
Resource: https://maayanlab.cloud/sigcom-lincs/#/Download

Up-regulated or higher (245):
ABCA8, ABHD6, ACAT1, ACTA1, ACTC1, ADGRF5, AGRN, AKAP12, AKAP7, AKR1B1, AMOTL2, ANKRD1, ANKRD36, ANPEP, APOD, AQP3, ARHGAP29, ARHGDIB, ARMCX2, ATF3, AXL, AZGP1, BBOX1, BIN1, BLVRB,
BST2, C7, CALR, CAPG, CASP10, CCL8, CCN1, CCN2, CD55, CD74, CDKN1C, CDKN2C, CHI3L2, CHRNA1, CHST15, CITED2, CLEC2B, CNPY3, COL1A2, COL2A1, COL3A1, COL4A3, CPM, CPVL, CREB3L2,
CRYAB, CSNK1A1, CXCL12, CXCL14, CXCL8, CYP1B1, DAPK1, DBI, DCHS1, DDR2, DHRS2, DKK1, DLC1, DLK1, DNASE1L3, DUSP5, ECI2, ENPP1, ERAL1, EXOSC10, F3, FABP4, FGFR1, FLNC, FMO1,
FRZB, FSD1, FSTL1, FXYD5, FXYD6, FZD4, G0S2, GAL, GATM, GLS, GNG11, GPX3, GUSB, HERC5, HERC6, HERPUD1, HES1, HMG20B, HMOX1, HOXB2, HOXC10, HOXC6, HS3ST1, HSPA8, HSPB8,
IFI27, IFI35, IFI44, IFI44L, IFIT1, IFIT2, IFIT3, IFIT5, IFITM3, IGFBP4, IGFBP5, IKBKE, IL6, IMPA2, IRF8, ISG15, ITGA3, JADE2, JPT1, KLF2, KLHL21, KRT10, LIPA, LOX, LPL,
LRRC17, LY6E, LYPD1, LYVE1, MAFB, MAGEH1, MCM5, MCUB, MFNG, MGLL, MICB, MSANTD2, MT1E, MT1G, MT1H, MT1HL1, MT1M, MX1, MX2, MYBPC1, MYC, NAV3, NBPF10, NES, NFATC3,
NLGN4X, NNAT, NNMT, NOTCH2, NOTCH2NLA, NPY1R, NR2F2, NR3C1, NRIP3, NUDT9, NUP85, OAS1, OAS2, OLFM1, OLFML3, OXTR, P3H2, PAPSS2, PARP12, PARP2, PCCB, PDZK1, PDZK1IP1, PEG10, PLAAT4,
PLAC8, PLAT, PLIN1, POLE2, POSTN, PRKD2, PTN, PTX3, PUDP, PXDN, RASIP1, RBP4, RHOBTB3, RHOC, RND3, RSAD2, RUFY2, RUFY3, RXYLT1, SASH1, SCARA3, SEMA3C, SIGLEC15, SLC1A3, SLC29A1,
SLC2A4RG, SLC39A6, SLC43A3, SLC75A1, SLF2, SLIT2, SLN, SP100, SP110, SRC, STAT6, SUSD4, SYDE1, TBC1D9, TCTA, TEK, TENM1, TENM3, TEX30, TFPI, TGFBR3, TIMM17B, TMEM100, TMSB15A, TNFAIP6,
TNFSF10, TNNC1, TNNI2, TPBG, TRIP10, TTC39A, TTN, TXNDC9, TYROBP, UAP1, UCP2, UGCG, USP18, VTCN1, WASL, XAF1, YES1, ZBTB20, ZEB1, ZFPM2

Down-regulated or lower (248):
TMEM230, ADO, ADAT1, SLC12A2, ALDH5A1, PLEKHB1, PIK3CB, FYB1, IVNS1ABP, PRSS12, MPHOSPH8, ALDH7A1, ATG3, DHCR7, GSTZ1, CSTA, IQCK, TMC5, FDPS, STK39, TXLNA, ITPR2, E2F2, DKK3, DPYSL2,
SERPINB1, GABRA5, SUGCT, GRB7, SNAP25, SH3YL1, WSB2, PASK, ALDH1A1, TOX3, NRCAM, ALDH2, SORL1, SPINT2, LIMK2, GABRB3, PCP4, CA2, PLCB1, ACOT13, ABCC1, HSD11B2, ACKR3, GCNT1, ETS2,
S100A8, ACTN1, ENPP2, SH3BGRL, TMX4, AUTS2, CEMIP, C1RL, GPI, IL18, NUP62CL, EIF3I, MID1, KLF5, S100A14, TESC, ETHE1, CST4, SERPINF1, TPD52L1, CXADR, TRIM2, ADD3, EPHX1, CADM1,
INSIG1, AGTPBP1, FZD5, F5, MAP7, SULF1, PKIG, SLC22A3, MMP12, TARBP1, IGFBP2, TFF1, NOX1, FCN1, SERPINA1, TACSTD2, OLFM4, DNM1L, RAD23B, PHLDA2, HMGCS1, SQLE, STK38L, MSMO1, ROCK2,
PPA1, RRS1, GLUL, PAK1, EPCAM, S100P, VDR, SERINC5, KRT8, LEF1, COL21A1, ATXN1, TCF7, KLK10, CTPS1, SLC6A15, RPS4Y1, QPCT, TOMM20, BPI, LY75, CCNB1, ITPK1, ERBB3, CEACAM8,
ESRP1, RNF43, CXCL9, PITPNC1, RNF128, ATP6V1A, DIPK1A, F13A1, JAG1, PKP2, PLS1, CLNS1A, LGALS4, CALML4, FCGR2A, LTBP2, PCYOX1L, CTSB, CD200, AGR2, MYO1B, CST1, MAF, MNDA, MAGEA3,
RAB40B, LCN2, EPB41L4B, WFDC2, GALC, CLDND1, RNF34, NEBL, PTP4A1, GMDS, P2RY13, MTUS1, KRT6A, EIF1AY, SCD, FABP6, TCN1, VPS13C, AOPEP, RFK, KRT14, LITAF, PPP1CC, FST, ETNPPL,
ZBED2, SCNN1A, ST6GALNAC2, ROBO1, DMAC2L, TOX, VCAN, ENO2, SERPINB5, SLC39A4, S100A12, PRNP, TNS3, CDH1, PLCB4, VSNL1, CLEC11A, IRS2, TSPAN8, GPX2, AHR, CHST1, HMGCR, LEFTY1, PCDH9,
PTHLH, LGR5, CAMK2N1, PPT1, SLC6A8, PCNA, OXA1L, PDIA3, EIF2S3, DACH1, WFDC1, CEACAM6, ANOS1, SET, MEIS1, CNBP, SHB, GJA1, CEACAM5, EIF4B, LAMA3, MYO1D, SCML1, ZFP36L2, MID1IP1,
COL15A1, NARS2, PGAM1, SLC31A2, TKT, CDH17, FOXA2, BAG3, VDAC1, PYCARD, CIAPIN1, FDFT1, NCF2, CXCL5, ALDH3A1, ARL8B, GANAB, CTNNB1, GREM1, FXYD3, BAX, RGCC, FERMT1
